# Clonidine-6 mg/kg in Water-Rat-Heart-3d

Organism: Rattus norvegicus
Source: Enrichr library DrugMatrix
Set type: genes differentially expressed in rat or human cells and tissues after a compound
Resource: https://ntp.niehs.nih.gov/drugmatrix/

Up-regulated or higher (299):
Sox17, Pbld1, Glod5, Capg, Ifit2, Zfp36, Tpd52l1, Nol3, Sh2d3c, Ctla2a, Ppp1cb, Ivd, Penk, Ybx1, Ppfibp1, Herpud1, Gfpt2, Rps8, Fhl1, Adprhl1, Ugp2, Acta1, Pnrc1, Csrp3, Lhcgr,
Chchd3, Jtb, Pdk1, Cblb, Mrps5, Mdh2, Rps5, Ece1, Mmp14, Itgb1, Pnpla2, Retsat, Dapk1, Adora3, Ptgr1, Dnajc8, Slc25a20, Uqcrh, Cops4, Rapgef5, Agrn, Nipsnap1, Slc7a6, Tmed2, C1qa,
Pecam1, Bzw2, Nlgn2, Mustn1, Lrg1, Rps11, Tsc22d3, Tceal9, Fkbp5, Tgm2, Slc3a2, Vwf, Ifit3, Slain2, Htra3, Abi1, Slc4a1ap, Fam162a, Fos, Retreg1, Cdkn1a, Selenop, Tcp11l2, Mybpc3, Jam2,
Eif3h, Tm9sf2, Rgs2, Clic2, Cidea, Rps7-ps20, Rps20, Auh, Mfn2, Rbm39, Rps3a, Ndrg1, Tgoln2, Kars1, Psma6, Ifngr1, Clu, Use1, Kdelr1, Sesn1, Timp2, Ppp2ca, Eif4ebp1, Lgals3, Myh9,
Ctsl, Ube2b, Etf1, Lamb2, Gpihbp1, Rnase4, Lamp2, Folr1, Inhbe, Id1, Lmod2, Rrad, Rack1, Ndufs2, Tln2, Adamts1, Gsta2, Gstp1, Perp, Cox5a, Hmox1, Gpc1, Idh3g, Gpnmb, Mypn,
Apoe, Rd3l, Ndufa5, Sparcl1, Pkp2, Cryab, Snrpel1, Ccng1, Tmod1, Mtarc2, Ak3, Depp1, Hprt1, LOC120101643, Nrbp2, Capn15, Per1, LOC494529, Serpini2, S100a9, Lyz2, Fcgrt, Acadl, Gnai3, Baat,
Wbp1l, Klf4, Psmd11, Bag3, Rps17, Srsf11, Ivns1abp, Cops6, Acta2, Sult1a1, Bach1, Psmd2, Ldhb, Cd63, Dcn, S100a4, Dsp, Pde4dip, Slpi, Tnnt2, Mxd4, Tnfsf12, Esam, Hadhb, Ackr3,
Helz2, Palm2akap2, Pdlim1, Tnf, Pdk4, Cpt1b, Rpl10a, Prodh1, Fabp4, Scn7a, Sod1, Rps6, Rpl10, Irf7, Cyp4b1, Urod, Ghdc, Prdx2, Nptxr, Tmem50a, Ldaf1, Pccb, Fahd2a, Ctsf, Dusp2,
Atf3, Atp5mf, Rrp7a, Hspb6, Nme2, Crem, Hmga2, Plaat3, Ankmy2, Tmem252, Asic3, Mylk3, HIST1H4B, RT1-Da, Hspa8, Tacr1, Alas1, Hspb7, Pdlim3, Pld2, Anxa5, Gda, Khdc4, Npm1, Junb,
Oas1k, Arhgap21, Slc16a1, Cox8b, Isca1, Mtus1, Abra, Tmed9, Glul, Serping1, Rpl29, C1qb, Sorbs1, Stmp1, Kcna2, Uqcrc2, Tpt1, Vps51, Abhd8, Acox1, Cd36, Wbp2, Pln, Med1, Slc25a4,
Ndufs6, C1qc, Sik1, Abcb6, Nop53, Nomo1, Sptbn1, Foxa3, Cebpd, Pabir1, Plat, Etfb, Casq2, Obscn, Clic5, Enc1, Fgf9, RGD1561181, Cox6a2, Ptp4a3, Ifrd1, Rpl32, Bud31, Decr1, Araf,
Ccl6, Cyp2e1, Ctss, Wdr45, Rheb, Spink8, Popdc2, Hrg, Usp18, Etnk1, Mgp, Kank1, Lamtor2, Acaa2, Psmc1, Pts, Fyttd1, Shmt2, Xdh, Zfp36l2, Btg2, Myot, Ccn2, Ypel3

Down-regulated or lower (300):
Ppp2r1b, Degs1, Dlc1, Tmem134, Ppif, Uqcc1, Atp5mc1, Efr3a, Ppp1r18, Mfap5, S100a16, Mrpl42, Ndufaf8, Plxnd1, Rpl12, Mrps7, Ldha, Sdhd, Hspb8, Rpl6, Pcca, Uqcc2, Col14a1, Mavs, Fmc1,
Snw1, Tmem147, Sh3bgr, Lmcd1, Tomm22, Col4a1, Cxcl11, Nid2, Larp4b, Nap1l4, Mdh1, Mrpl41, Tmem256, Tmem38a, Rnf7, Tnfrsf12a, Atp5f1a, Apoo, Plpp7, Mrps18b, Ndufa3, Hk1, Rhoc, Lamtor1, Eln,
Tmcc2, Zfand6, Efnb3, Ndufs7, Trim72, Inpp5a, Vegfb, Timm21, Ddit4l, Mrpl28, Lage3, Serf2, Cdc42, Lsm5, Tnni3k, Coq7, Ddi2, Cul3, Ldhal1, Pkig, Clpx, Ndufb8, Banf1, Tmem204, Ckm,
Pgam1, Pgap6, Alas2, Emc10, Ran, Rangrf, Btbd1, Hacd1, Ptpa, Doc2g, Cox14, Cxxc5, Actl6a, Prkar2a, Snrnp27, Phb2, Ndufb5, Igfbp5, Bola3, Fth1, Eef1b2, Itgb1bp2, Sar1b, Lynx1, Ppp1r14c,
Ccdc141, Mtx2, Rbpms2, Mrpl45, Tmem126a, Ca14, Tnni3, Gfm1, Calm3, Swi5, Csde1, Usp5, Mtch2, Eci3, Ywhah, Tuba1b, Macrod1, Ptgr2, Ndrg4, Cav1, Atp5po, Hsbp1, Timm10, Mpc1, Slc25a3,
Puf60, Vdac3, Atp5pb, Mrps24, Nudt3, Ttn, Psmd3, Mrps9, Sirt5, Kgd4, Commd8, Apln, Tspan3, LOC690109, G0s2, Bsg, Timm17a, Fads3, Ucp2, Tcea3, Pnp, Mcee, Cavin3, Tsc22d4, Hltf,
Egln3, Selenow, Mcrip2, Manbal, Mlip, Psmb7, Tigar, Ddx6, Rere, Cox7a2l, Txnip, Col4a5, Echs1, Mims1, Plod1, Gadd45a, Iqsec2, Ndufa10l1, Vdac2, Pole4, Cisd1, Babam2, Psma4, Gnb1, Ppa1,
Anp32e, Isg20l1, Spop, Htra1, Egln1, Psmb3, Lrrfip2, Cops9, Mbd3, Zfp36l1, Pitpnb, Dlat, Arid2, Hmgn3, Trak2, Tppp3, Tmem50b, S100a1, Ctbp1, Bri3, Myadm, Plec, Mrps12, Mrps16, Wsb2,
Prc1, Polr2i, Mrps14, Fhl2, Mrps33, Pdlim4, Wdr83os, Smap2, Col5a1, Txn1, Mtfp1, Ndufb7, Cd74, Gask1b, Sln, Mmp15, Ndufb10, Rab3a, Rcan2, Mrps25, Pmm2, Ngdn, Dnajc15, Ola1, Zeb1,
Fuom, Idh3a, Atp5f1d, Timm23, Pacc1, Nrep, Sert1, Atp1b1, Hrc, Esd, Prps1, Akt1, Guk1, Rtl8a, Dmac1, Ccnd2, Phospho1, Hopx, Sparc, Ehd4, Plpp3, Ltbp4, Ndufv2, Pla2g5, Trak1,
Hspa5, Snx3, Pcsk6, Ubl3, Micos10, Col6a3, Tpm1, Tmed7, Atp5mc3, Fez2, Samm50, Prph, Dnpep, Cox10, Tfrc, Tcp1, Tubb4b, Rarres2, Ndufb11, Tmem14c, Manf, Hspe1, Pacsin2, Ibsp, Acy1,
Oxa1l, Dhrs11, Cox7b, Acot13, Man1c1, Pgk1, Cycs, Col6a1, Paqr6, Emc2, Pecr, Sdhb, Tardbp, Rnpep, Dyrk2, Mrpl16, Hcfc1r1, Cavin2, Mrfap1, Tjp1, Immt, Tle5, Mrpl17, Coa5, Bhlhe41
